Organism: Homo sapiens
Source: Enrichr library SysMyo Muscle Gene Sets
Set type: genes differentially expressed in disease samples or models against controls
Resource: http://sys-myo.rhcloud.com/

Up-regulated or higher (80):
- BBX (BBX high mobility group box domain containing)
- PPIG (peptidylprolyl isomerase G)
- MED13L (mediator complex subunit 13L)
- EPC1 (enhancer of polycomb 1)
- EIF3A (eukaryotic translation initiation factor 3 subunit A)
- RHOQ (ras homolog family member Q)
- PAK1IP1 (PAK1 interacting protein 1)
- PSMD12 (proteasome 26S subunit, non-ATPase 12)
- SLC38A4 (solute carrier family 38 member 4)
- TMF1 (TATA element modulatory factor 1)
- JPH1 (junctophilin 1)
- FBXO45 (F-box protein 45)
- DDIT4L (DNA damage inducible transcript 4 like)
- ODR4 (odr-4 GPCR localization factor homolog)
- NR1D2 (nuclear receptor subfamily 1 group D member 2)
- IPO8 (importin 8)
- EGF (epidermal growth factor)
- NUP58 (nucleoporin 58)
- ALKBH3 (alkB homolog 3, alpha-ketoglutarate dependent dioxygenase)
- PDE4D (phosphodiesterase 4D)
- PPP3CA (protein phosphatase 3 catalytic subunit alpha)
- EPC2 (enhancer of polycomb 2)
- DNAJC1 (DnaJ heat shock protein family (Hsp40) member C1)
- BRAP (BRCA1 associated protein)
- GPD2 (glycerol-3-phosphate dehydrogenase 2)
- MACO1 (macoilin 1)
- SAMD8 (sterile alpha motif domain containing 8)
- API5 (apoptosis inhibitor 5)
- ARMC1 (armadillo repeat containing 1)
- ZNF227 (zinc finger protein 227)
- MACIR (macrophage immunometabolism regulator)
- SEC24B (SEC24 homolog B, COPII component)
- SLIRP (SRA stem-loop interacting RNA binding protein)
- SNW1 (SNW domain containing 1)
- YTHDC1 (YTH N6-methyladenosine RNA binding protein C1)
- DHX29 (DExH-box helicase 29)
- KANSL2 (KAT8 regulatory NSL complex subunit 2)
- GNAL (G protein subunit alpha L)
- KRCC1 (lysine rich coiled-coil 1)
- RNF169 (ring finger protein 169)
- EIF4G3 (eukaryotic translation initiation factor 4 gamma 3)
- TENT2 (terminal nucleotidyltransferase 2)
- USP47 (ubiquitin specific peptidase 47)
- BARD1 (BRCA1 associated RING domain 1)
- RHOBTB1 (Rho related BTB domain containing 1)
- RPN1 (ribophorin I)
- RYK (receptor like tyrosine kinase)
- UTP15 (UTP15 small subunit processome component)
- TOPORS (TOP1 binding arginine/serine rich protein, E3 ubiquitin ligase)
- RP11-247L20.4
- COPS3 (COP9 signalosome subunit 3)
- RSF1 (remodeling and spacing factor 1)
- DHRS7B (dehydrogenase/reductase 7B)
- CREBRF (CREB3 regulatory factor)
- MSL2 (MSL complex subunit 2)
- DDI2 (DDI proteasomal shuttling factor 2)
- GTF2H5 (general transcription factor IIH subunit 5)
- UNC13C (unc-13 homolog C)
- PPM1L (protein phosphatase, Mg2+/Mn2+ dependent 1L)
- PPP1R14C (protein phosphatase 1 regulatory inhibitor subunit 14C)
- YY1AP1 (YY1 associated protein 1)
- ELL2 (elongation factor for RNA polymerase II 2)
- GHR (growth hormone receptor)
- CCDC59 (coiled-coil domain containing 59)
- EIF3E (eukaryotic translation initiation factor 3 subunit E)
- MAP3K7 (mitogen-activated protein kinase kinase kinase 7)
- PIGU (phosphatidylinositol glycan anchor biosynthesis class U)
- ESCO1 (establishment of sister chromatid cohesion N-acetyltransferase 1)
- MT-ND6 (mitochondrially encoded NADH dehydrogenase 6)
- STAG2 (STAG2 cohesin complex component)
- TMEM185B (transmembrane protein 185B)
- MSTN (myostatin)
- UBE4A (ubiquitination factor E4A)
- CCDC43 (coiled-coil domain containing 43)
- RETREG1 (reticulophagy regulator 1)
- SIK2 (salt inducible kinase 2)
- YIPF6 (Yip1 domain family member 6)
- ZNF770 (zinc finger protein 770)
- PTGFR (prostaglandin F receptor)
- TBL1XR1 (TBL1X/Y related 1)

Gene set: MGS657 Human vast lat 8wk exercise COPD v normal GSE27536
Study: GSE27536
